# Crizotinib (hydrochloride)_SNU-1

Organism: Homo sapiens
Source: Harmonizome dataset Tahoe Therapeutics Tahoe 100M Perturbation Atlas
Set type: drug perturbation
Association: gene-drug perturbation associations by differential expression of gene following drug perturbation
Measurement: gene expression by RNA-seq

Crizotinib (hydrochloride) perturbation in SNU-1 cell line (Tahoe Therapeutics)

Increased expression (100):
- SCD (stearoyl-CoA desaturase)
- DSCAM (DS cell adhesion molecule)
- HNRNPA1 (heterogeneous nuclear ribonucleoprotein A1)
- PABPC1 (poly(A) binding protein cytoplasmic 1)
- TMSB4X (thymosin beta 4 X-linked)
- GOLGA4 (golgin A4)
- GAPDH (glyceraldehyde-3-phosphate dehydrogenase)
- EEF2 (eukaryotic translation elongation factor 2)
- HSPA5 (heat shock protein family A (Hsp70) member 5)
- ERO1A (endoplasmic reticulum oxidoreductase 1 alpha)
- HSP90B1 (heat shock protein 90 beta family member 1)
- ZNF292 (zinc finger protein 292)
- PYGB (glycogen phosphorylase B)
- SQSTM1 (sequestosome 1)
- NPM1 (nucleophosmin 1)
- PNISR (PNN interacting serine and arginine rich protein)
- RBPJ (recombination signal binding protein for immunoglobulin kappa J region)
- TMEM41B (transmembrane protein 41B)
- RNF145 (ring finger protein 145)
- ZNF608 (zinc finger protein 608)
- GARS1 (glycyl-tRNA synthetase 1)
- TTC3 (tetratricopeptide repeat domain 3)
- HSP90AB1 (heat shock protein 90 alpha family class B member 1)
- AKAP9 (A-kinase anchoring protein 9)
- CYP51A1 (cytochrome P450 family 51 subfamily A member 1)
- PGK1 (phosphoglycerate kinase 1)
- TNRC6B (trinucleotide repeat containing adaptor 6B)
- PDGFC (platelet derived growth factor C)
- KDM3A (lysine demethylase 3A)
- RBM39 (RNA binding motif protein 39)
- RBM25 (RNA binding motif protein 25)
- HDLBP (high density lipoprotein binding protein)
- ZFAND3 (zinc finger AN1-type containing 3)
- TXNRD1 (thioredoxin reductase 1)
- BNIP3L (BCL2 interacting protein 3 like)
- HSPA9 (heat shock protein family A (Hsp70) member 9)
- SREBF2 (sterol regulatory element binding transcription factor 2)
- NUP58 (nucleoporin 58)
- ANKRD11 (ankyrin repeat domain 11)
- RPL13A (ribosomal protein L13a)
- NFIA (nuclear factor I A)
- PCBP2 (poly(rC) binding protein 2)
- COPA (coat protein complex I subunit alpha)
- UBR5 (ubiquitin protein ligase E3 component n-recognin 5)
- S100A6 (S100 calcium binding protein A6)
- KMT2E (lysine methyltransferase 2E (inactive))
- PPP1R15A (protein phosphatase 1 regulatory subunit 15A)
- MATR3 (matrin 3)
- ATF4 (activating transcription factor 4)
- ANK2 (ankyrin 2)
- GFPT1 (glutamine--fructose-6-phosphate transaminase 1)
- RPL11 (ribosomal protein L11)
- ZBTB20 (zinc finger and BTB domain containing 20)
- RPL3 (ribosomal protein L3)
- ELOVL5 (ELOVL fatty acid elongase 5)
- PTBP2 (polypyrimidine tract binding protein 2)
- ARL15 (ARF like GTPase 15)
- EIF4B (eukaryotic translation initiation factor 4B)
- PHF3 (PHD finger protein 3)
- CITED2 (Cbp/p300 interacting transactivator with ED-rich tail 2)
- SETD5 (SET domain containing 5)
- PRRC2C (proline rich coiled-coil 2C)
- NBAS (NBAS subunit of NRZ tethering complex)
- GNPDA1 (glucosamine-6-phosphate deaminase 1)
- RBM26 (RNA binding motif protein 26)
- TBL1XR1 (TBL1X/Y related 1)
- XPO1 (exportin 1)
- TMEM39A (transmembrane protein 39A)
- HNRNPU (heterogeneous nuclear ribonucleoprotein U)
- BRWD1 (bromodomain and WD repeat domain containing 1)
- P4HB (prolyl 4-hydroxylase subunit beta)
- RPS4X (ribosomal protein S4 X-linked)
- EPRS1 (glutamyl-prolyl-tRNA synthetase 1)
- KHDRBS1 (KH RNA binding domain containing, signal transduction associated 1)
- ZMYM2 (zinc finger MYM-type containing 2)
- SRRM2 (serine/arginine repetitive matrix 2)
- TFG (trafficking from ER to golgi regulator)
- DDX3Y (DEAD-box helicase 3 Y-linked)
- SREK1 (splicing regulatory glutamic acid and lysine rich protein 1)
- KDM6A (lysine demethylase 6A)
- PRPF38B (pre-mRNA processing factor 38B)
- BIRC6 (baculoviral IAP repeat containing 6)
- TNRC6A (trinucleotide repeat containing adaptor 6A)
- EEF1G (eukaryotic translation elongation factor 1 gamma)
- POU2F1 (POU class 2 homeobox 1)
- RPL7 (ribosomal protein L7)
- LOC112694756 (uncharaterized LOC112694756)
- CAMTA1 (calmodulin binding transcription activator 1)
- CSDE1 (cold shock domain containing E1)
- SERPINB1 (serpin family B member 1)
- NCOR1 (nuclear receptor corepressor 1)
- RAD23B (RAD23 nucleotide excision repair protein B)
- PSAT1 (phosphoserine aminotransferase 1)
- FBLN2 (fibulin 2)
- FNBP4 (formin binding protein 4)
- PREPL (prolyl endopeptidase like)
- MON2 (MON2 regulator of endosome-to-Golgi trafficking)
- ENO2 (enolase 2)
- TMF1 (TATA element modulatory factor 1)
- LUC7L2 (LUC7 like 2, pre-mRNA splicing factor)

Decreased expression (100):
PDE4B, AHNAK, DLG1, B3GALT1, GLI3, DIAPH3, RBMS3, BMP10, INPP4B, ANXA1, CPED1, EVI5, EZR, PTMA, MTHFD1L, MKI67, NAV2, HSP90AA1, MYOF, BMP2K, SMC4, RFC3, LPP, TNFRSF11B, ZEB1,
FLNB, PDE4D, GLI2, CCND1, ZNF438, ANLN, PICALM, HSPB1, MYO5C, EBNA1BP2, RAD18, CD55, SCLT1, TM4SF1, CALM2, TOP2A, TTC28, STAT1, EPS8, SP100, LOXL3, ALDH1A2, CAMKMT, TJP1, ITGB1,
PDE7B, MYL12B, EMP3, TPM4, NFAT5, PKM, RHOA, GNB1, CENPF, GALNT10, CREB5, TEAD1, DPYD, HSPH1, ATP9B, POTEF, TPT1, NEBL, PKP4, ASPM, HJURP, RPL35A, TUBB4B, ECT2, EGFR,
MICAL2, ATAD2, RRM2, LOC102724023, CAVIN2, RAD51B, PRG2, GPATCH2L, CRPPA, PARP14, SYNE2, FER, CEP112, ROCK2, RIGI, RABGAP1L, SPATS2L, RPL34, UNC13A, SDK1, DDX5, TANC2, ADAM32, NT5C2, CUX1
